Organism: Homo sapiens
Source: Harmonizome dataset CM4AI KOLF21J CRISPRi Gene Perturbation Atlas
Set type: gene perturbation
Association: gene-gene perturbation associations by differential expression of gene A following perturbation of gene B
Measurement: gene expression by RNA-seq

Increased expression (394):
BARX1 SULT1C2 PPP1R42 ACSM3 FOXO6 MAGEE1 CHP2 TMEM253 TMEM59L AGFG2 GRAMD1C ACTL6B APOL2 MAPK15 RNASEL C2 CNTFR CHRNA9 GPR87 LIMS2 EXOC3L2 HERC6 PIWIL2 GDF15 KCNA3
ITGA4 DPEP3 ISG20 DSCAM SMPD2 SLC17A6 IFI27 NPM2 LRMDA NRTN ELL3 ZBTB7C CNTNAP4 RHD TRMO LRRC75B SLC22A2 NXPH4 FAM156A MANSC4 NCF2 PLIN4 PPARGC1A RUNDC3B POPDC1
CSMD3 ELMO3 ACVR1C SGPP2 ZBTB42 OSR2 SH2D7 CCDC63 LNX1 IQCC OR2J3 MYBPC1 ZFP57 PAX2 RUNDC3A XCL1 AKR1C1 PLK5 SPINK14 HEPHL1 HBZ NT5E ZNF157 CDK15 ADH4
ASNS FAM90A1 OIT3 SPON2 SLC10A6 TECTA SGCZ FAM161B RNASE1 ZNF324B RGPD8 ASPA STAG3 GPR21 GPR20 MID2 CCDC85A FBLN7 TNFAIP3 SUSD2 CXCL2 ADAMTSL4 GSG1 SNPH GUCY2F
PTGER3 NALCN TNS4 CIITA LRRTM2 SPMIP4 CLDN19 CD300LF MYH1 VN1R1 PLN SCN4B BCAM SH2D2A FMO4 FMO2 TBC1D3L WDR64 PIRT WNT16 XKRX SMTNL1 MAGIX ZNF527 TAS2R60
FKBP6 GNG14 TNS1-AS1 IRF2-DT SMIM35 H4C13 SPDYE9 CFAP157 CABCOCO1 CFAP210 SPACA9 GASK1B LOC112694756 TTLL13 PYCR3 SLC7A10 HPSE AVPR1B NGEF UBE2QL1 HSD11B1L PCDHA9 SLC35D3 TOLLIP GJA4
FLT3 SIX1 UPK3A UPK3B IL4I1 AGTR1 MALL JOSD2 CD96 GRHL3 DNAJC5G CILP2 ADAMTS4 TINF2 TNFSF13B C1orf87 FAM133A BEST1 MMD2 GDF6 ADIG PPM1M RBM46 RGS20 CCR9
PLEKHD1 SEMA3B ARHGEF33 KCNAB1 MUL1 DEPDC7 LGALS7B TUBA3D VWA5B1 EFCAB12 APOB RPA4 IGFBP3 BCL6B AMIGO2 NID2 C6orf163 DAPL1 SERPINB10 LYG1 ADORA3 CXCR4 JAKMIP1 COL28A1 HGFAC
IFI35 C1orf105 ANAPC2 HSPB8 ZMYND15 KPNA7 TSPAN10 GABRB1 KCNC2 CDH22 MOS HHIP C16orf46 DCAF12L1 KLF5 TBC1D10A SLC32A1 HCK MUC19 AVIL SAMD5 SPATA45 LENEP LIN7B CNGB3
RELN TEX11 FBXO40 PCDHA11 TEX12 PTPN20 TPPP3 P2RY11 TP63 WFDC8 SCT ADAM8 HPD CALHM2 TPTE2 FCRLB TMED6 NPHS2 SNX31 SCUBE2 CAGE1 BMPER PRSS21 PDK4 ZNF774
LPA TTC24 EPPK1 PLA2G5 TMEM62 COL12A1 PPP1R3G SLX1A C22orf23 NKAIN2 MAP1A ALLC ICAM5 GCNT3 HRG MADCAM1 PSD4 CHST5 CD34 SLC36A3 C16orf54 WNK4 CD226 UPK2 GSDMA
KCTD4 ICAM4 UPK1B GBX1 ADAM12 NPAS2 DAND5 SLITRK4 GREB1L MEIS1 CCDC28A POTEF SLC5A5 ADCY4 FADS6 CHRM4 FOXP3 AZIN2 KCNH1 ZNF416 RGN ABCD1 RAPGEF3 TRAPPC2 ADGRE2
LSM11 PABIR3 MFSD2B ZNF836 HLA-DPB1 CFAP251 SAMD4A DNASE1L1 DNAJC25 AADAT EBLN2 TXNL4B CXXC4 POGZ SCART1 PLA2G4A NEFL KATNBL1 UBR5 SLC4A7 CASZ1 SPRYD7 SCN1A CNR1 GRID2IP
EFCAB10 E2F2 FAM20A CCDC15 MTHFSD ZBTB10 EFS GABRP ARSD NAALAD2 PRKG2 NPW MSH4 ERO1B TRA2A CHST13 NSUN5 ZNF425 MDC1 ALG1L2 EIF4EBP2 SWAP70 TNKS RAB7A SCO1
POLR2B EPB41L3 MRTO4 AK6 FN1 RPN1 SLC71A1 NAT14 INO80 FAXC ZNF202 STAC TMEM178B C1orf226 ARHGEF3 ELP2 GTF3C2 STRN WDR5 HMGN3 DST VPS33A ERLIN1 TRIAP1 VCP
DCUN1D1 ASCC2 CABYR PSTK ZNF140 TMEM254 CDC25B RASA3 MYSM1 TTC17 CHPT1 PLPP1 BAG2 FAN1 NR4A1 AP1S3 DISC1 HS3ST4 HEBP2

Decreased expression (173):
GINS3, VASN, ZMAT5, TPK1, RFX4, KDM7A, ZNF570, C17orf100, LY6G5B, GPSM1, TBC1D9, GCK, ZNF501, VASH1, HHAT, CCL26, CYP7B1, IRF6, SLCO5A1, PURA, TRIM68, KRTDAP, CUL5, PTGDS, SP140,
PIGQ, DSCAML1, SLC52A3, ZNF77, CRIP2, BICRA, PRLR, ZSCAN20, ARPIN, RBPJL, ZNF234, RSPO2, OLFM3, DNAAF19, SLC25A48, LMBRD2, CHRNA3, MEGF10-DT, BOLA2B, ANO9, HSPA12B, TRIB3, SEMA4F, BRMS1L, CDC23,
MTMR6, CLP1, DNMT1, TEX264, BCL7B, EMP2, BRK1, SPSB2, ADAMTS8, EIF5B, PEX1, KPNB1, SEC61A2, MRPL1, KNTC1, BAIAP2L1, NRM, FAM3A, TMEM266, NBPF26, ADAM15, IQANK1, CD99L2, FAHD2A, ZNF669,
TRNP1, PRPSAP2, RANBP1, GRIK2, CHCHD6, TRMT61A, FNDC10, CDC14B, ADNP, SLC25A6, ZNF580, SETD1B, PTP4A3, TMCC2, WDR13, SENP8, STXBP2, PYGO2, CRELD1, ZNF746, GMPPA, ERMARD, PI4KA, LYAR, CENPV,
PI4K2B, AFAP1, CRAT, ENDOV, KCNN1, PPP2R3A, THOC1, HMSD, PLAC9, SLCO4A1, E4F1, FJX1, SEMA3F, PPP1R14A, HS3ST5, ARL6IP4, LTN1, UBL5, YWHAQ, ZNF649, DNA2, RPS19, ZXDC, BRD7, GASK1A,
IDH2, ASL, PPFIBP1, DNHD1, DENR, CYB5B, ARL8B, TSLIG1, COP1, ARL2BP, SLC16A5, STEEP1, SIAH2, BRF1, CPNE7, GTPBP4, GRSF1, CMTM7, C19orf53, MDH2, DOC2A, DOLK, KLHL42, ELP3, SLC25A24,
ETF1, TBC1D24, SLC16A12, DOK4, DHX15, RPP40, QDPR, BTN2A1, MAP4K2, GORASP1, CREB3L1, TGOLN2, SPG11, RPS24, GAK, DVL3, GRK4, PIR, WASHC2A, DYNC2I2, POLR2H, FBXO17, IFT20

Set: EXOSC5
exosome component 5.  (NCBI Entrez Gene Database, 56915)
